Organism: Homo sapiens
Source: CM4AI KOLF21J CRISPRi Gene Perturbation Atlas, Harmonizome

Up-regulated genes (232):
ACKR3, ADAM18, ADH1B, AKR7A3, ALB, AMER2, ANAPC15, ANKRD53, ARL13A, ART1, ASB15, ATP1A4, AWAT1, BCL6B, BRINP1, C1orf146, C1QTNF1, C1QTNF8, C7orf78, CABP4, CADM2, CADPS2, CALY, CARD6, CCDC17,
CCN6, CD27, CDC20B, CEACAM16, CELA2A, CELF4, CES4A, CFAP276, CGB7, CHRNB3, CHRNB4, CIBAR2, CKS1B, CLDN14, CLEC5A, COPZ2, CRACDL, CRIP1, CROCC2, CRX, CSTA, CTRC, CXorf58, CYP4V2, DEFB108B,
DEFB131B, DLST, DMRTB1, DMXL1, EEF1A1, EFCAB3, EIF3CL, ENTPD3, ERCC8, ERVK3-1, FAM13A, FAM163A, FAM24B, FGF14, FGF18, FNDC1, FNDC4, FNIP1, FOXD1, FOXL1, GATA5, GCM2, GJB1, GLIPR1, GLIPR1L2,
GLT6D1, GLYATL1B, GLYR1, GNG7, GPR12, GPRC5A, GRIK2, GRK1, GTF2B, H2BC17, H2BW1, H3-7, H4C14, HACL2, HCRTR2, HEXIM2, HIC1, HLA-DMB, HMGCLL1, HS3ST6, HSPA6, HSPB2, IGFBP2, IL2RB, IL37,
IQCN, IRF8, ISL2, JAK2, KCNA6, KCNK15, KISS1, KLRK1, KRT80, LGALS14, LGI1, LOXL4, LRAT, LRRC32, LRRC63, LRRTM4, LY6G6C, MAP3K7CL, MARCHF6, MARCKSL1, MDFIC2, METTL9, MGA, MGAT4D, MMAA,
MRLN, MT3, MYO16, MYO3B, MZF1, N4BP3, NACA, NEFM, NPAS4, NPR1, NPR3, NRN1, NRROS, NXPH3, OPCML, OR13A1, OR51B4, OR56B2, OR6A2, OR8A1, ORC3, PCDHB11, PCDHB4, PCDHGC3, PDCD1LG2,
PDE7B, PIAS3, PIWIL3, PLEKHG7, PNLIPRP1, POM121L2, POTEI, PPP1R3C, PRICKLE4, PRRT1B, PTPDC1, RAC2, RASSF10, REELD1, RERGL, RGCC, RHOXF1, RLN3, RNF125, RNF227, RPL11, RPL18A, RPL5, RPS2, RUNDC3A,
S100A2, SAA2, SERTM1, SH3BP2, SHISAL2B, SHOX2, SLC22A10, SLC25A37, SLC28A2, SLC36A2, SLC38A8, SMCO3, SNAI2, SPATA25, SPINT3, SPMIP1, SSR2, ST3GAL3, STARD6, STMND1, SULT2A1, TAB3, TANGO2, TBC1D10C, TBC1D3L,
TCTA, TEX13D, TFPI, THBS2, TMC2, TMEM121, TMEM205, TMPRSS11F, TMPRSS4, TNN, TOLLIP, TOPBP1, TPH1, TPTE, TSNAXIP1, TTF2, TTLL2, TUFM, VCX, VEZT, VTN, WDR26, WDR93, ZFTRAF1, ZIC4,
ZMYND10, ZNF322, ZNF334, ZNF428, ZNF652, ZNF697, ZPLD1

Silenced gene: ARHGAP45
